Comparisonwith year proband mother indels, PMC6588942 (Table2)
Homo sapiens, Enrichr library Table Mining of CRISPR Studies

Study: PMC6588942
Set type: hits from tables of published CRISPR screens

Genes (14):
DEFB128, EBF4, EFCAB6, LRRC37A3, LRTM1, OR52M1, OR5H15, RP1L1, SIRPB1, SPTBN4, SSTR1, UGT2B4, ZFP64, ZNF717
